FOXA1 OE HUMAN GSE49153 CREEDSID GENE 2703 DOWN
Homo sapiens, ChEA3 benchmark signatures

Content: genes that go down after a single transcription factor is knocked out, knocked down or overexpressed (GEO study)

Genes (290):
MIR610, IFNA17, AZU1, CORO1A, DNAAF2, RBMS2, CRISP3, GADD45A, KCNMB1, PGC, TMPRSS11F, MIR26B, H4C8, DEFB123, SOHLH1, H1-2, ITCH-IT1, EPX, TMEM47, OR2H2, FCAR, IFIT1, CCDC28A, RETREG3, SNAP91,
MAFA, H2AC18, DDIT3, UBE2Q2, SERTAD4BP, CRTC2, MIR450A1, PGLYRP4, HDAC11, MTMR6, ZNF385D, GHR, NFIL3, SLC71A3P, OXR1, NDST4, BTF3P11, TGIF2LX, MIR374B, IGF2BP3, GIP, FPR1, SRRM4, NHERF4, BLVRB,
SLC14A1, TNNT1, PAFAH2, SLPI, PNPLA4, CRIP2, ECE1, FOXI3, H2BC10, BAHD1, RND3, PRAC2, USP49, SNORA80A, NAGK, LATS2, TLCD5, MIR494, LINC01413, HMHB1, TMEM45B, KRT19, FGF22, MIR192, NLRX1,
TFAP2E, SMNDC1, LCA5L, ALAD, MIR26A2, IFITM2, MTTP, GCA, SMUG1, PGRMC2, C1QTNF9, PSKH2, ISG15, ID2, TMED1, LBP, S100P, SNORD15B, H2BC11, RAB36, GALNT5, SERPINA12, NWD1, MIR1207, DDIT4L,
CREB3L3, IFI6, NLRP8, PROP1, MAK16, GABRA2, GBP2, MPL, PLD5, PCDHA4, OR2K2, SCGB2A1, ZNF738, OR2A7, PLPP7, DEPDC4, PLEKHO1, MRPL15, B3GALT2, OR10Z1, C1RL-AS1, SNORD38A, COX7B2, FAM110B, SAMD8,
SERPINI2, A4GNT, RBMXL3, TAAR8, NUDT13, THAP8, EPB41L4A-AS1, TDRD5, DIO3, MIR371A, MIR26A1, YES1, FOXP3, MIR221, THBS1, ZC2HC1C, EIF2AK2, H2AC6, SNORD78, JAM3, RTP5, TLR4, H2AC20, PMS1, ZNF431,
NDFIP1, CSRNP1, DPEP2, MIR373, SECTM1, H2AC19, MESP1, CFLAR, MIR1178, MIR548I2, ROBO4, PLSCR1, GZMB, SIDT1, NDNF, DGCR6L, SAAL1, TTTY4, PSG9, PSMA2, SSTR2, GAGE8, IRX6, BSND, MIR95,
MIR1281, RBM45, LPO, UBE2N, NLRP10, OR7D4, MIR128-1, NEU4, RAB33B, LYRM4, MIR670, HOXC9, OR10H1, UBL4B, GSTO2, SNORD3A, HBG1, GPNMB, PPP1R2C, PDGFRL, ISG20, CDC26, VCX3B, BCRP3, MAGEA4,
PPIEL, OR8B12, SUB1, NOL7, MIR1302-8, IFI27, VCX, KRTAP4-3, H4C11, TRIM72, TFF2, HSD17B1, VCY, SLC35F6, ATP6V0D2, RND1, TTLL4, OR4P4, LGALS3BP, MORC2-AS1, ADH7, METTL6, JAM2, ZPBP, SLC25A47,
FAM223B, FAM24B, TMBIM1, ATP8B4, CSN2, LRRFIP1, OR6Y1, QTGAL, RAMP1, FTH1, IL20RB, CMTM8, OR6N1, SALL4, ASB10, H2BC6, SPANXN1, NAALADL2, RUNDC3A, LY96, PDE7B, B3GNT6, GAGE12E, MT1F, DYNLL2,
COX14, MIR100, HLA-DMA, OR2T33, CGAS, ACOT4, MPHOSPH6, CALCRL, RAB11FIP4, ZCWPW1, KGD4, BMAL2, ASH1L, MIR323A, ZNF705G, PPP5C, MYORG, IFIT2, DNASE1L3, UBXN8, CIMIP2B, SNORA77, GRID1-AS1, PCGEM1, GSTT1,
LOX, CDH11, SNORD41, FBXL4, CCL5, AZGP1, LRATD1, LTC4S, NUDCD1, VCX2, CPT1B, LMOD3, ABHD16B, DPM1, SAP30
